Gene list: KU-C104132
Species: Homo sapiens
Database: Enrichr library LINCS L1000 Chem Pert Consensus Sigs
Set type: genes differentially expressed after treatment with a drug or compound
Resource: https://maayanlab.cloud/sigcom-lincs/#/Download

Up-regulated or higher (245):
ABL1, ACKR3, ACP6, ACSM3, ACTL6A, ADA, ADAMTS5, ADCY1, ADD3, ADH1C, AGR2, AGRN, AHNAK2, AHSG, AKR1B10, AKR1C1, AKR1C3, ALB, ALDH1A1, ALDH2, AMD1, ANGPT1, ANO1, ANXA10, ANXA4,
APOA1, APOB, ARF3, ARG1, ASGR2, ASL, ATP9A, BAALC, BCHE, BCL2L1, BDH2, C1RL, C3, CAMKK2, CCDC85B, CCL19, CCNB1, CCNB1IP1, CD74, CDC42, CDKN2A, CHRDL1, CKB, CLEC3B, CNOT2,
COL4A5, COL6A1, CST3, CXCL12, CXCL14, CXCL5, CXCL6, CYP1A2, CYP3A5, DAAM2, DAP, DCK, DDIT4, DMTN, DNTT, ECT2, EGLN3, EIF6, ENC1, ENO1, EOGT, EPHA3, EREG, ESR1, ETNPPL,
EXT1, F12, F2R, F2RL1, F5, FAM131A, FBXO11, FGFR3, FHL1, FKBP10, FKBP11, FOSL2, FOXG1, FUT9, FXYD2, GIPC2, GJA1, GLDC, GPX2, GRIA2, GSDME, GULP1, HEPH, HLF, HPGD,
ID1, IFI27, IGFBP4, IGFBP6, IKZF1, IL17RB, IL32, IL33, IL6, IRF8, ISG15, ITIH2, JAG1, JMJD6, JUP, KDELR3, KDM6A, KLF10, KRT18, KRT19, KRT6A, LCK, LGALS2, LGALS3BP, LIPF,
LRRC40, LYZ, MAGED1, MAP4K4, MAPK13, MARCKSL1, MBOAT7, MECOM, METRN, METTL17, MFAP5, MICAL2, MINK1, MLPH, MMP14, MRPS12, MS4A1, MT1M, MT1X, MUC5AC, MX2, MXRA7, NAA40, NAP1L3, NAT1,
NHERF1, NOTCH2NLA, NPEPL1, NQO1, NR2F6, NUP85, OGDHL, ORM1, PARP2, PDGFD, PGC, PHGDH, PIK3R1, PKD2, PLEKHA5, PLPP3, PLS3, PLSCR3, PLTP, PON3, POSTN, PRAME, PROM1, PRR7, PSMB8,
PSMD2, PTGIS, PTH2R, PWP1, RAB17, RASGRP1, RBP4, RCAN2, RFC4, RGS4, RHOB, RIN2, RIPOR2, RNF128, RP2, RUFY2, S100A12, SCAND1, SCG5, SCGB1A1, SELENOP, SERPINA1, SERPINB1, SERPINB3, SERPINB4,
SERPIND1, SIAH2, SIRPA, SLC25A13, SLC25A37, SLC35F5, SLC39A14, SMC1A, SNAI2, SNRPB, SOX4, SPATA20, SPON1, SPRY2, SSBP2, STX1A, STXBP3, SULT1C2, SULT2A1, TAX1BP3, TBC1D16, TCF4, TCN1, TFF1, TGIF1,
TGM2, THBS1, THBS2, THOC5, TLR4, TNC, TRAF4, TRIM22, TSKU, TSPAN13, TXNDC9, UGT2A3, VCAN, VNN1, XAF1, XYLT1, YEATS4, ZFX, ZNF468, ZNF512B

Down-regulated or lower (242):
KDM5D, FGF13, TMEM131L, EIF1AY, NEFH, ODC1, FBLN5, RPS6KA3, LPL, GAS1, HBD, PAN2, CITED2, HOPX, GMFG, SPOCK2, SLN, MYOT, TNNI1, PPP3CA, ADIRF, COX17, GABRE, PSMC3, KLHL41,
BCAP31, MTDH, IGFBP2, EMC7, KLHDC8A, CDK6, USP13, NSDHL, HMGB2, RRS1, KLK7, DHRS2, GATM, CKM, ANOS1, CLIC5, SCARB2, CCN2, CD55, KIF5C, PLPPR1, TMEM70, EPPK1, KLK10, VASH1,
SEC11A, PLAAT3, S100A8, UTRN, CXADR, TIMP3, HBB, MINPP1, ITGA6, TMEM255A, DDX3Y, ACTN2, EDF1, NUP93, CYB5R1, PODXL, SQLE, MRPS16, LIMCH1, CLIC3, GDE1, IDI1, CCL4, MAB21L2, SRGN,
CYP4B1, FOLR1, HSPA1A, VWA5A, RGCC, TSC22D2, TMEM158, STIMATE, DNAJA1, CREB3L2, MLLT3, GPD1L, STC1, EEF1D, DNAJC6, MBD2, MGP, CRYBG1, PEG10, DBI, ATP5MG, UST, NR4A2, DUSP5, CHMP5,
RDX, REEP5, MDFIC, AQP3, CAST, CPE, PBX3, L1CAM, ALOX5, RPS4Y1, RGS17, TIPARP, NR2F2, ENOPH1, PTGDS, C1QB, MAGEA3, PARM1, FDX1, IGFBP5, PDZD2, PKIA, MYL4, TXN, LGALS3,
RAD51C, BASP1, RGS1, NRCAM, ASS1, PADI2, CHI3L1, MAMLD1, EGR2, LSM5, TFF3, EMP2, GTPBP8, CCL5, ANXA3, MYOZ1, ARL6IP5, TSPAN31, SGPP1, SCRIB, KIF20A, BHLHE41, PTPRO, NEFM, UQCRH,
SGCE, APOC1, NDUFB6, SLCO3A1, PLEK, REEP1, ADGRG2, CITED1, RRAD, COXFA4, STAR, GSN, PDLIM3, NCAM1, ENO3, IFT57, RNH1, BTG2, CHIC2, COL9A3, TENT5A, FNBP1, CDV3, IRS2, TAC1,
CRELD2, ADA2, FOXD1, TBC1D9, GGCT, CCNT1, MYL1, RAB11FIP1, HOXC6, UCP2, CHODL, PLCG2, TMSB15A, MTUS1, AK1, CADM1, ELF5, MKNK2, CARS2, TRPM4, TYROBP, CYBA, RBFOX1, TM6SF1, ZNF185,
ACTC1, PUF60, FCGBP, NPL, ITM2A, RGS16, PLA2G2A, TPM3, ATP5IF1, CLU, NLGN4X, ACTA1, NR3C1, INSR, TPPP3, STK17A, CALCA, TWSG1, MAGEA6, PLEKHM1, CPVL, RHOBTB3, SOX11, ATP7A, CEMIP2,
GNAS, ECPAS, RARRES1, RPS27L, ATF3, MMP12, EIF4G1, FABP4, SCUBE2, ADRB2, PTPN13, ST6GALNAC5, TNNC1, GPRC5A, TOR1A, MAP3K5, CNOT4
